Organism: Homo sapiens
Source: Enrichr library L1000 Kinase and GPCR Perturbations
Set type: genes differentially expressed after knockdown, knockout, mutation or overexpression of the named gene
Resource: https://clue.io/

Up-regulated or higher (300):
ATP2A2 SASH3 CBLL1 PROSER1 MTUS1 STXBP2 MTX2 NDOR1 KMT2D DLX6 OXLD1 RASSF8 SLC5A12 INF2 CHRNA6 GPX5 DRD1 MCCC2 RUNX2 TBC1D29P CDH18 THBS3 FAM124B PSMG2 RPS6KB2
GOLGA2P5 DHX34 GSK3A PKNOX1 SPATA31C2 AUH SPC25 CBX8 PDE6A NEUROD4 FANCA VWA5A PTPRS RNF38 HCFC1 CFAP410 TOB2 AHI1 SLC7A4 FBXO24 ACTR1A PRKRIP1 CD226 HIPK3 TMEM267
EIF3F CLUL1 TAS2R14 SOS2 AURKC CDKN2D RTEL1 C5AR2 APBB2 CXXC4 DAG1 NBR2 GRIA4 SCARB1 GNAT3 LMTK2 GFM1 SEPTIN10 TCTA PCDHGA9 THTPA XRCC3 AKT3 CHRNA10 POLG
SMARCA4 ZNF787 PAX8 KIF25-AS1 FARS2 NADK SNX4 TYRP1 TMEM97 SMG5 MICOS10P1 GCM1 METAP2 ANKRD1 MYBL2 RORC NCF1C RPL6 CCDC85B CYTH3 DGCR6L ZNF84 KTN1 FRS2 AOC4P
GPS2 CDC14A LILRB5 ABCC6 IL18BP FMR1 EDEM2 SELENOF PDCL GABRG2 TAF4 THRA ZNF518A LOC100507284 PLXNB1 INSIG1 KCNJ5 CDHR1 ACR SPATA1 GRIA1 HECW1 RFXAP MAL DAB1
FUT6 DCAF4 APBA3 ISG20L2 PHLDB1 MYO7A EPO H3-4 FAT1 OLFML1 NQO1 COQ9 OGFR IL12RB1 ZNF510 CASP2 ACSBG1 F10 IFNA7 GMNN MT4 SBNO2 MAML3 IL2 MYO1F
CYSLTR2 MIR622 WARS1 WNT11 CRACDL TNXB SOX1 CYRIB TRIM66 PRUNE1 ZNF839 ZNF236 AOPEP TLR4 KLHL12 DCAF13 H3C11 MIF RPL7 S1PR5 CACYBP DRD2 GAD2 DGCR5 ZNF764
GPR135 KIR2DL1 HLA-DRB4 EPB41L5 CCN5 TOMM40 FAM76A DLGAP1 ZNF446 CYLC1 STAP2 VNN3P MAMLD1 LINC02249 HOXD12 FBXL14 CDKL5 CACNA1B CTDSPL FAM182B C14orf93 TTC9 GPT MTHFD2L THOP1
UPF1 ARHGAP35 SEMA3B ZNF268 NME5 UCHL3 MERTK RAB40A XAB2 HOXA2 PHYHIP ATP6V1F FGF22 CCAR2 ZC3H7B TRPM3 PCDHB12 NOP53 EML3 UBQLN3 CNNM3 CBLB SRSF8 CDH22 ABL2
SNRPG CHST3 RNASEL TNFRSF8 H2AC18 SSTR4 SSX3 SEMA3G FNDC8 MAP1S NPFFR1 ACAP1 DPF1 PAPPA2 MAPKAPK5 VGLL3 DHRS12 SMARCE1 S1PR4 ZNRF4 PRM2 GHSR PROZ SFRP5 GOLGA2
PTPRD BCO1 CREB3 GDNF GIMAP6 PNLIPRP1 MAGEB4 NPHP4 PRAMEF12 KRT35 CEP97 OR3A3 MCF2 WDTC1 FDPS SIAH1 CAMKV SLC17A6 EIF5A2 IFT54 CD46 TRAF2 LIPA MRPL34 DYM
BAHD1 RNASEH2B FAM32A HOXB1 IL25 PSD4 NDUFA8 RITA1 FOXD2 CCND3 ZNF205-AS1 XYLB WWP2 GRB7 KCNA10 MRPL2 DTNB AKAP3 BTBD7 LOC100287590 AQP1 FABP2 NXF2 TRIP13 CHAF1A

Down-regulated or lower (300):
ABCA1, ACKR2, ACTR5, ADAM18, ADAM20, ADAMTS8, ADRA1A, ADRB3, AFF2, AFF3, ALK, ALKBH1, AMZ2, ANGPTL3, ANKRD26, AP2B1, APPBP2, APTX, ARMH3, ASB1, ASNS, ATF7, ATP2C1, ATP5PB, ATRN,
BBS4, BBS9, BCL7B, BCL7C, BTBD2, BTN2A3P, CACTIN, CALU, CAND1, CASK, CCK, CCNT2, CD6, CDC42EP2, CEACAM4, CFAP46, CHRNE, CLCN4, CLDN9, CLEC4M, CLOCK, CNKSR1, CNOT2, CNTLN, CPA4,
CPLX2, CRYBB2P1, CSK, CSRP1, CSTPP1, CTC1, CYCS, CYP2W1, DBN1, DCAF8, DCTN5, DDAH1, DDR1, DEGS1, DISC1, DMAC2, DNAJC10, DOC2A, DUS2, DYNC2I1, EBI3, EDA2R, EFHD2, EFL1, EGR1,
EIF4A1, EIF4EBP2, ENOPH1, EVA1B, EVX1, EXOC7, EXOG, EXT2, FAM186A, FARSA, FBXO22, FBXO5, FGF23, FGF6, FKRP, FMO3, FMO6P, FNBP4, FOXN3, FTH1P5, GABARAPL2, GCC1, GDF11, GNG13, GOLGA4,
GPR50, GRAMD1B, GRM7, GSAP, GTF3C3, H1-1, HBZ, HDAC3, HERC2, HOXD9, HSD17B10, HSPA8, HTR1D, IKZF1, IL5RA, INPP4B, INPP5J, INTS15, IQCB1, IRGC, IST1, ITGAE, JUN, KCNAB3, KCNJ9,
KDM4C, KIAA0319L, KIR3DX1, KLK2, KRT38, LCOR, LDHAL6B, LECT2, LINC00474, LLPH, LOC730227, LOC79999, LRCH1, LYPLA2P1, MAGEA10, MAGEH1, MAP3K5, MAPK8IP3, MARCHF3, MARK3, MEAF6, MED27, MEF2D, MGAT5, MGST2,
MON1B, MPZ, MRPL11, MRPL39, MSH3, MSRA, MTCH2, MTMR11, MTMR3, MTMR8, MTNR1B, MXD1, MYL7, N4BP2L2-IT2, NALF1, NECAP1, NEU2, NGLY1, NOL10, NPAS3, NPHS2, NRG2, NRXN1, NTSR1, OFD1,
OR12D2, OR2F1, OR5I1, ORC5, P2RX4, P2RY2, PADI4, PCDHB1, PDE11A, PIGN, PIP5K1C, PIWIL1, PIWIL2, PLA2G12A, PLA2G3, PLOD3, PLSCR1, PLSCR3, PLXNA2, POLB, POLDIP3, POLR3B, POU2AF1, POU2F1, POU5F1B,
PPP2R5B, PPP4R3A, PPP6R1, PRKCD, PRORP, PSMB10, PSMD1, PTCD2, PTDSS2, QTGAL, RAB30, RAB35, RAB3B, RAD52, RBMXL2, RECQL5, RFX2, RHAG, RHD, RMND5B, RNF121, RNF40, RPL32, RPL39, RPS14,
RPS23, RPS5, RRAGA, RTN1, SAP130, SCAND2P, SDC1, SDHAF1, SERPINB8, SEZ6L2, SH2B3, SHOX, SHPK, SIX5, SLC35E3, SLC9A7, SLCO1A2, SLCO1B1, SMAD9, SNHG14, SNRNP200, SNRPN, SNX27, SPRR3, ST13,
ST20, ST3GAL2, STX12, SUOX, SUZ12, TAAR3P, TAS2R13, TCL6, TDP2, TERF2IP, TEX28, TFCP2, TFDP3, THAP10, TMEM151B, TMEM50A, TONSL, TRAPPC14, TRIB3, TRIM15, TRIM21, TSPOAP1, TSPY1, TTC17, TTC28,
TUBB6, TUBD1, TXNL4A, UBE2L3, UBE3A, UBFD1, ULBP1, UQCRB, USP47, USP49, UTP6, VPS13C, VPS13D, VPS45, VPS8, WBP11, WNT1, XPO4, ZBTB22, ZDHHC8BP, ZNF180, ZNF227, ZNF442, ZNF652, ZP2

Gene list: MAP2K4 knockdown 96h HCC515
